Organism: Rattus norvegicus
Source: Enrichr library DrugMatrix
Set type: genes differentially expressed in rat or human cells and tissues after a compound
Resource: https://ntp.niehs.nih.gov/drugmatrix/

Up-regulated or higher (292):
Rps15, Hadhb, LOC302085, Fth1, Calm2, Eif2s1, Serpina11, RGD1565889, Ahcy, Gsta2, Msmo1, C10h5orf15, Akr1d1, Fbxw5, Arhgef3, Isca2, Fmo3, Tars1, Rps11, Stat3, Pnp, Zfp638, Cpb2, Echdc2, Apoe,
Os9, Enc1, Rab17, Lamp2, Cp, Cdc42ep4, Rarb, Rcl1, Tnfrsf12a, Hhex, Ifrd1, Rbm8a, Spp2, Cldn3, Ube2b, Cpt1a, Clk4, Nop58, Kctd6, Cdc50a, A2m, Cxcl1, Pck1, Itih4, Mgst1,
Dhtkd1, Itih3, Otc, Zfp260, Rnf8, Etf1, Alas1, Tsku, Clta, Upb1, Slc3a2, Hmgb1, Zfp189, Ybx1, Ece1, G6pc1, Sdf4, Tm4sf4, Cth, Avpr1a, Agt, Selenop, Pkdcc, Bach1, Rdh16,
Vdac2, Pxmp4, Nherf1, Cycs, Mat1a, Serpina3m, C3, UGT1A6, SULT1C1, Fabp1, Nob1, Srsf5, Tat, Ang, Npm1, Abhd17c, Hspa13, Aadat, Acox1, Papss2, Tmem183a, Cyp7a1, Cops4, Chka, Plpbp,
Vmp1, Cpq, Retreg1, Ftcd, Rbbp7, As3mt, Ilk, Crot, Hsd17b12, Egfr, Atp5f1a, Ppp1r3c, Ivns1abp, Mapk6, Pbld1, Chmp5, Gpat4, Ndfip1, Polg2, Slc38a2, Acta2, Apoc1, Fyttd1, Eci3, Atp5f1c,
Scarb1, Slc16a1, Psmb4, Mgat4b, Sqor, RGD1563521, Nit2, Prdx1, Pgrmc1, Acadm, Hmox1, RT1-Da, Lcat, Il6r, Ctsh, Mfsd2a, Lurap1l, Dpyd, Ddx21, Cyp3a23-3a1, Septin2, Tmed9, Nedd4l, Dio1, Emc3,
Sec22b, Apoa2, Zc3h15-ps3, Decr1, Tcp1, Prelid1, Idi1, Rab11a, C4bpa, Cfap20, Fkbp5, Adtrp, Map2k5, Sult1a1, Atp1b1, Akr1c14, Cdv3l1, Echs1, Slc25a25, Lamp1, Nudt4, Sds, Herpud1, Apoa5, Azgp1,
Abcb11, Pcbp1, Rpl10, Spag9, Eif4a1, Lypla1, Trak2, Cfi, Ces1c, Cox7b, Napa, Cavin3, Litaf, Insig2, Klf9, Fbp1, Abat, Serping1, Fmo5, Lrpprc, Acadl, Rnf130, Ywhah, Cdo1, Mrfap1,
Acaa2, Ppcs, Rapgef5, Mpc1, Csnk1d, Rida, Pnpla2, Wdr1, Hprt1, Dus1l, Pts, Ctsl, Fam120a, Gstm1, Nop9, Eif5b-ps1, Zfp354a, Apoa1, Pon1, Clpx, Ctsc, Vdac3, Nlgn2, Mrps31, Per1,
Ednra, Dstn, Phb2, Nop53, Rps17, Hacl1, Chchd3, Sdcbp, Rps3a, Gdf15, Cyp2c22, Lipc, Myh9, Ppp2ca, Abcc2, Pah, Minpp1, Cyp51, Mrps35, Cebpa, Ndufa3, Arl8b, Tsc22d3, Pgcka1, Pacc1,
Nrbp2, Serpina3n, Snx5, Eif5, Dsp, Fahd2a, Psmb3, C4bpb, Gckr, Hsd17b10, Gck, Dnase1l3, Suclg1, Hmgcr, Ap1ar, F5, Slc2a2, Fgb, Atp5mc2, Sar1b, Mtss1, Wbp1l, Nr0b2, Tgoln2, Hibadh,
Serpina3c, Ugt2b15, Cyb5a, Ak2, Ghr, Scp2, Tollip, Ntmt1, Ube2g2, Ephx1, Tmem11, Etfb, Cyp3a18, Klf15, Arg1, LOC120101643, Golga7

Down-regulated or lower (308):
Hal, Nme2, Erp29, Ccl6, Sec11a, Bckdhb, Mtarc1, Mgat3, Oaf, Cisd3, Scn4a, Ghdc, Mrps24, Baat, Comt, HSD3B, Aldh3a2, Fcgrt, Smad5, Gchfr, Creld2, Cyp2e1, Tsc22d1, Atp5mc3, Cyp1a2,
Arap1, Gnpnat1, Slpi, Dynll1, Tln2, Nnt, Scoc, Plau, Mmp2, Pfdn1, Eef1b2, Swi5, Baz1b, Slc34a2, Stt3b, Pklr, Nipsnap3a, Pabir1, Rai14, Cmbl, Zfp36l1, Itm2c, Fcna, Ugp2, Ssna1,
Mdh2, S100a16, Vtn, Fkbp11, Pdia5, Fetub, Ndufa5, Stat2, Taldo1, Psme1, Plk2, Btf3, S100b, Perp, Gspt1, Psma6, Jade1, Psmd4, Acadvl, Rps19, Psma4, Septin9, Tbca, Hrg, Pdia3,
Rrp7a, Bri3, Snw1, Dpys, Cyp2a2, Rnls, Fbxo9, Ankrd46, Mtch2, C1qb, Ndufs7, Ndufb11, Gys2, Inhbe, Slc25a30, Lage3, Popdc2, Tagln2, Rfc1, Trappc1, Glyatl2, Adh1c, Dram2, Adi1, Haao,
Zfand6, Nsdhl, Anpep, C18h18orf32, Stard10, Sparc, Dusp11, Agl, Fasn, Ddc, Gnmt, Plbd2, Cxcl12, Abcc6, Tmed7, Tacr1, Rnasek, Faap24, Serpini2, Rpp14, Sub1, Tnfrsf9, Dusp2, Erlin1, Clu,
Tarbp2, Nptxr, Fos, C9, Sult2a1, Mrpl15, Foxa2, Rpsa, Ibsp, Stac3, Pemt, Ttn, Sars1, Rpl18, Vps51, Cideb, Rpl6, Cyp2c6, Kcna2, Pdia4, C1h19orf12, Txn1, Fndc3a, G0s2, Sert1,
Xylb, Alad, Cxxc5, Gclm, Mrps5, Shmt2, Asic3, Cope, RGD1561181, Gadd45gip1, Hao2, Gda, Grhpr, Cpn1, C5h1orf210, Stbd1, Tmem205, Glod5, Gstt3, P4hb, Papola, Atp5po, Pigr, Tubb4b, Mavs,
Abhd14b, Ldhal1, RGD1565157, Ncln, Atp5pb, Osgin1, Gucy1b2, Rbp1, Uqcc2, Psmb7, Banf1, Capn15, Slc10a1, Spon2, Kdelr1, Immt, Nfe2l2, Wbp2, Bsg, Nrbp1, Gdi2, Kdelr2, Atp5mc1, Rps10, Esd,
Tmed10, Pfdn5, Tmem97, Prph, Fads1, Tmem256, Prodh2, Sdf2l1, Manf, Rnf181, Adora3, Mbl1, St3gal6, Atp5f1d, Dnpep, Canx, Kank1, Spcs3, Rnase4, Akr1a1, Arhgef19, C1qc, Khk, Ca3, Hikeshi,
Rnf128, Hsd17b6, Selenof, Hspa8, Prdx4, Ppa1, Rarres2, Gamt, Copz1, Slco2b1, Katnbl1, Plcg1, Snrnp27, Hspe1, Vps29, Acly, Nrep, Cdipt, Hsd17b2, Glul, Lman1, Rps20, LOC685548, Ctdsp1, Id3,
Mpst, Thada, R3hdm2, Hspa5, Aox1, Ndufb8, Mrpl18, Alb, Mrpl28, Carhsp1, Rpl39, Nipsnap1, Cd1d1, Bkgd, Gc, Pxmp2, Cela1, Tpt1, Dhrs1, RGD1309362, Grpel1, Gbe1, Acads, Hnrnpm, Slc22a18,
Hsd3b7, Fmo1, Pecr, Ltbp4, Mif, Eif4g2, Psma5, Sult1e1, Slc19a2, Psmd2, Tyrobp, C13h1orf115, Yipf5, Acsl4, Polr2i, Mrps12, Rab38, Fabp7, Lias, Tprg1l, Ldha, Tardbp, Fads2, Ssr2, Abtb2,
Urah, Wfdc2, Mrps33, Mrps7, Agxt2, Pgap6, Gars1, Prkd3

Gene list: Dichlorvos-17 mg/kg in Water-Rat-Liver-5d
